SLAMF1
Homo sapiens, Harmonizome dataset LINCS L1000 CMAP CRISPR Knockout Consensus Signatures

signaling lymphocytic activation molecule family member 1.  (NCBI Entrez Gene Database, 6504)

Link: https://ncbi.nlm.nih.gov/gene/6504
Set type: gene perturbation
Association: gene-gene associations by differential expression of gene A following perturbation of gene B
Measurement: gene expression by L1000 assay

Increased expression (249):
MGP, PLAT, AKR1C3, PODXL, MAGEA3, DHRS2, GPC3, AGR2, CHGB, MAGEA12, BCAT1, PLA2G2A, MATN2, TNNC1, CXCL8, SPINK1, EXOC5, CTSZ, COL15A1, DACH1, DEFA5, CLIC5, NR4A2, PRKCA, SLIT2,
FABP1, SRSF1, KRT20, ABCG2, EIF4G1, CCL14, SELENOP, USP7, STC1, TAF9B, PCSK1, SERPINA5, ARHGEF3, TENT5A, TFF1, TGFBR2, MPPED2, CCNG1, MUC16, NELL2, GPX2, NLGN4X, MYH11, GNA13, UCP2,
GASK1B, SCAMP1, ACTA2, NBPF10, TMEM100, SLC7A11, AKR1C2, SNAP25, TP53I3, TREM1, MSLN, CYP3A5, FCGBP, CCL20, MBD1, WT1, MAN1A1, LGR5, SOX17, PTPRG, ADAM10, F2RL1, CARMIL1, S100P, TSPAN8,
YWHAZ, SUMO3, GAB2, FERMT1, REG3A, ZDHHC6, FAR2, MEIS1, VPS28, DZIP1, PRNP, AKR1B10, MECOM, CDH17, SVIL, EIF5, ROBO1, NDNF, MYO5C, UBR5, LAMB1, EPS8L3, MAGED2, CAPRIN1, CES1,
GRIA2, CD93, ALDH1A2, KDM5D, ITGA6, PEG3, GATA6, MFAP4, DES, MYRF, RAB23, HACD3, REG1A, PAK1, WDR6, DEFA6, DCTN4, ID2, SERINC5, ADGRG2, FZD6, TCF21, DNMT3A, UFC1, EPHB2,
ZNF331, PLCB1, GRK5, MAB21L2, COPA, HIPK3, MAGEA1, TMEM230, NPM1, CDC42SE1, CDH2, LTBP1, MAP2K6, ZNF266, ERAP2, CD99, NCOA6, VIL1, MED1, SCG5, TKTL1, SEMA3B, AKR1C1, SRSF7, IFRD2,
PELI2, PNN, GPA33, SDC2, HSPD1, TMEFF1, LAMA2, SPRR3, CSNK1A1, CASP10, AGAP1, MMP10, PABPC3, B4GALT6, USP34, ANGPT2, TM4SF1, CA3, ACTG2, BRD2, HLA-DRA, PGAP1, ATP10B, CDK5RAP3, CHST11,
ZNF423, CREB3L2, PCSK5, NDRG1, RHOBTB3, AOC1, PAPSS1, TIGAR, CALB1, SI, SOX13, DLST, RBBP4, SERPINB6, HIP1, SST, MEN1, GALNT12, HP, SLC26A2, PLLP, OLFM1, KRT18, CEACAM1, CCN2,
TMPRSS4, ITM2C, RNF14, YIPF5, RBM34, HLA-DPA1, SRSF6, WFDC2, CLCA1, TWSG1, LAMC2, MUC4, SERPINB8, KCTD20, CGGBP1, LAMA3, RALB, NAPG, TRIP13, STMN2, CTTN, FBXL7, SCD5, ZC3HAV1, ASXL2,
CCNB1, OAS1, MUC2, GDI2, STAP2, MEG3, STON1, RCBTB2, MLXIP, CNN1, F13A1, TBX3, GSN, MAPK14, FOSL2, SLC7A7, AZIN1, TFDP1, ADAM28, NFKBIA, RAMP1, SLC39A9, CAPN6, HSP90AA1

Decreased expression (249):
DNAJA3, CXCL9, S100A8, LTF, CA2, HOPX, KRT14, SCGB2A2, JCHAIN, MT1E, MMP9, CCL19, CD40, PLAAT3, S100A9, CST6, DEGS1, CXCL13, MT1X, BLNK, FASN, CXCL12, SPINK2, HBD, CST7,
CSTA, MT1G, CTNND1, KRT5, PRG2, BANK1, CXCL10, GZMK, IDO1, LPAR1, KRT15, NVL, CTSG, MT1H, ARG1, CXCL14, CYP1B1, PRKAR2B, CALML5, SCGB1D2, CHI3L1, MT2A, SOX9, MS4A1, DIPK1A,
CALML3, ARNT2, SDC1, MT1F, CYB5A, AZGP1, DEFA4, TARP, MT1HL1, CLC, ARHGAP29, POU2AF1, STK39, APOD, EIF5A, GAL, RNASE3, TUFT1, VTCN1, PLAAT4, ELANE, ECHDC3, ALDH2, ADIRF, IPO13,
NXN, PDZK1IP1, PGRMC2, NNMT, G0S2, RAB13, C1orf54, P4HB, TIMM22, CLU, KRT6B, S100A12, SPCS3, CA12, KRT17, ADIPOQ, NKG7, ABCA2, RNASE2, FGFR1, KLK5, KANK1, TUBA4A, KAZN, NMU,
PLS3, VAV3, ADM, SH3BGRL, BASP1, LST1, CDH3, CXCL11, CRK, DSE, TM9SF3, ADAM9, FXYD2, JMJD6, TM7SF2, CIDEA, MYBL1, KRT1, RHOD, SDC4, DEPP1, FTH1, PPP1R3C, MSMO1, CTSH,
SDF4, NFATC3, LY75, NTRK2, VCAM1, MS4A3, PAPSS2, CSF2RB, SPOCK1, NETO2, CYP51A1, LTB, SIGLEC15, AVPI1, CD52, LYZ, SNCA, APMAP, KRT10, GPX1, KLRK1, SOCS1, KLK7, PLA2G7, HELLS,
ZBTB18, FST, ACSL1, PSTPIP2, CEACAM8, CD79A, CRYAB, KCNS3, GABRP, CAPN1, GSPT2, CRYM, FCER1A, CRABP1, PLIN1, DSG1, PXDC1, DCLK1, LORICRIN, DEFB1, BICC1, IKBKE, CCL5, BBOX1, NPTX2,
PRSS8, HMGCS1, CYBB, PPL, PTK2, TSPO, TPSAB1, RFTN1, SLC15A2, CD19, TNC, SLC1A1, GALNT1, SORBS3, IL7R, TGFB1, CAMP, PTK2B, GLUD1, PLEK, EREG, CENPU, GJA1, GREM1, NPY,
ALOX15B, BPI, CRCT1, HLA-DOB, MZB1, NPY1R, TFR2, PPIF, LY6E, ARMCX3, KRT2, MNDA, GPX3, NIBAN1, LRRC15, SERPINB5, TFPI, NRGN, MPHOSPH8, KRT16, ARPC5L, DCXR, SLC7A5, CD27, CNN3,
NCF1C, SPIB, RTN1, PLA2G2D, JAG2, C1orf115, RAD23B, ZNF264, GNG12, IKZF1, PPP1R1A, P4HA1, TACSTD2, PLOD2, BCL7A, MRPS28, UROD, NDUFS7, TOR3A, PERP, KCNJ16, CDSN, LDOC1, POLR2L
